Snai1 (DataSet_11_130)
Mus musculus, KnockTF

Method: differential expression after knockdown or knockout of a transcription factor or cofactor; direction is not given

Most changed genes, in the source's order (200):
Myh2, Lcn2, S100a8, Ms4a1, Gkn2, Gkn1, Myl7, Fam107a, Actg2, Actc1, Esm1, Npy, Rgs13, Reg3b, Ccl8, Dppa3, Gkn3, Ctss, Ttr, Pepf, Ckmt2, Cd79b, Retnla, Pdk4, Fap,
Fxyd7, Mzb1, Clps, Mt3, Serpina3n, Myh3, Fbxo15, Nxf3, Myh4, Lipf, Tgm1, Ctla2a, S100a9, Cd52, Rhox5, Ddn, C3, Tppp, Agt, Slc6a3, Omg, Cck, Sst, Gad2, Cd5l,
Rasgrf1, Th, Cilp, Ache, Fabp2, Hpcal4, Eno2, Ntsr2, Cldn11, Tff1, Scgb3a2, Crlf1, Adcyap1, Crhbp, Reg1, Ankrd34b, Ankrd23, Crh, Gimap4, Gabrg2, Atp1b4, Mt1, Cfi, Cym, Ptgds,
Dpt, Fxyd1, Eef1a2, Vwc2l, Acp5, S100a4, Gpr37l1, Syn1, Matk, Ifit3, AU018091, Dzank1, Rwdd2a, Mfap4, Gjb6, Cend1, Glrb, Pou2af1, Inmt, Drd2, Dppa4, S100g, Pacsin1, Cripto, Cbln4,
Asb5, Stra8, Rpl39l, Rasgef1a, Dppa5a, Slc1a6, Dazl, Igfbp1, Ptprn, Slc22a4, Fbp1, Dppa2, Unc13a, Vstm2a, Vsnl1, Hspa1a, Stil, Nanog, Efhc1, Fndc3c1, Rgs1, Tnni3, Psca, Aldoc, Reep2,
Ptpn22, Lmod2, Sult4a1, Tdh, Gria1, Hnmt, Cav3, Hspa1b, Neurog2, Hspb6, L1td1, Gabra1, Lhx8, Dhrs1, Lrfn5, Apoa1, Sprr2d, Atp1a2, Sult1c2, Cidea, Adm, Cyct, Ndrg2, Klhl1, Syt16,
Arhgap36, Isl1, Clstn3, Alb, Lhfpl3, Myh6, Map7d2, Fgf12, Onecut2, Nkain2, Ca9, Olfm2, Cldn8, Myog, Irf6, Afp, Gal, Thy1, Zmynd12, E2f7, Nrk, Myh8, Rbp7, Myb, Cpeb1,
Tmem179, Mylk, Nefh, Mb, Kcnip4, A2m, Tek, Csdc2, AI413582, Ltbp2, Vgf, Lhx2, Chga, Pou5f1, Mfap5, Ccl11, Kcnn2, Olfm3, Vip, Ca11, Col6a3, Atp2a1, Wfdc17, Pcdhb9, Emilin2
